Experiment: PPARG OE MOUSE GSE2192 CREEDSID GENE 863 DOWN
Species: Mus musculus (genes given as human orthologs)
Database: ChEA3 benchmark signatures
Content: genes that go down after a single transcription factor is knocked out, knocked down or overexpressed (GEO study)

Genes (197):
LPAR1, PMP22, IGDCC3, TPT1, TRADD, TXNIP, MFGE8, GREM2, ARHGEF25, DDX17, ANGPTL2, PCOLCE, CALU, TMSB10, RPLP1, PLPP3, NBL1, HNRNPH1, NPDC1, PRSS23, SAT1, ZFR2, LAPTM4B, LTBP4, C3,
CAVIN3, RBP1, CAP1, TSPAN4, RPS28, RPS3, SVIL, CLEC3B, CNN2, TSPAN9, LGALS3, C4A, RPS7, IFITM3, CD24, ATOX1, SNRPG, THBS2, IGFBP6, EMP1, FTH1, CNN3, PLAT, RPS10, IGF2,
RPL41, RPL13, LTA4H, CTSL, CSTB, EEF2, DUSP1, PRRX2, ANAPC5, PCP2, AHNAK, RPS15A, MNDA, OSBPL5, RPS5, MED27, ITCH, EGLN2, LUM, GHR, SLC44A1, SGK1, NR2F6, SAA3P, RHOU,
LRP1, RECK, CDO1, IDH2, PDGFRA, CUEDC2, PCDHGA10, RPL34, PNP, TMEM176B, ADAM28, MMP14, CLK1, FN1, RPL28, PTGIS, MAGED1, SPTBN1, MYADM, FOXO3, DLK1, MEG3, IQGAP3, MARCKS, UGDH,
PSD, SAA2, GAA, CTDSP2, RPL23A, VCAN, CXCL12, IL1R1, CSF1, KCTD10, RPS26, DAG1, SEPTIN9, XDH, MAP1LC3B, LAMP2, AEBP1, HDAC7, LIMA1, DPEP1, SNRPB, GABARAPL1, WDR1, H19, PLP2,
RAB7A, KCNJ9, RBFOX2, STIM1, B2M, LPP, SPTAN1, NISCH, ANXA2, LOX, SERPINF1, TMSB4X, FBLN2, RASA3, LAMP1, PISD, JUND, DCN, ANXA1, RPL36, APP, CPE, PTTG1IP, S100A4, RNASE4,
RPL37A, ARHGDIB, COL1A2, EMP3, RPS17, RABAC1, RRAS, TCP11, ZFP36L2, FAM3C, TBC1D1, RPL10, GAS1, PDCD4, SPARC, LCN2, MYL12B, TWIST2, CTSD, HNRNPM, MT1A, FSTL1, LGALS1, MT2A, MSRB1,
DDX5, GAS6, CTSA, GSN, TNIP1, S100A6, RPS23, RSRP1, COL5A2, ANXA5, MGP, RAF1, RPS6, CD34, ITM2C, NNMT, RPLP0, KRT36, HP, TPM1, EEF1A1, ANXA4
